CRCGN011_HEPG2_24H:K10
Homo sapiens, Harmonizome dataset Carcinogenome Chemical Perturbation Carcinogenicity Signatures

vorinostat 2.5 um perturbation at 24 h in HEPG2 (Carcinogenome)

Set type: small molecule perturbation
Association: gene-small molecule perturbation associations by differential expression of gene following small molecule perturbation
Measurement: gene expression by L1000 assay

Increased expression (514):
FOXO4, ALDOC, DNM1, POLD4, STX1A, MLLT11, NR1H2, LGMN, GFOD1, PLA2G15, CEBPZ, PHKG2, UBE2L6, TBC1D10C, CARMIL1, ABCC5, ST3GAL5, HMG20B, HMOX1, AMDHD2, MYC, CBR1, DUSP6, SNAP25, H2BC12,
SNX7, RPS6KA1, ZDHHC6, H2BC21, DFFA, STXBP1, PRKCD, CSK, CORO1A, EPN2, MVP, ID2, TMEM50A, CCDC92, EPHA3, BCKDK, TERF2IP, ARFIP2, HSPA1A, INTS3, CCND3, UNC93B1, COG7, ATG2A, PPARG,
TAC4, SHC1, CYTH1, APBB1, GPR162, GNAI2, ADGRE5, GSTP1, NIT1, TBPL1, CALM3, XPNPEP1, ICAM1, GPR137B, CGRRF1, CNPY4, MCOLN1, TMCO1, CCDC71, SPSB3, RPS6KB2, IGFBP3, MAPK3, BAMBI, BNIP3L,
WDR47, ELAVL3, WIPF2, AARS1, LY6H, ADGRL1, CHRFAM7A, TREM2, DDB2, IQCC, RBKS, DDR1, TIPARP, SDF2, ZNF646, KIF5C, RSU1, TCEA2, TNFRSF13B, SLC25A44, EXOSC4, CEBPD, LSR, ARID5A, WDR44,
CATSPERH, GOLGB1, POLR1D, SEMA6C, TNFSF9, PPARD, MLF2, MTCH1, TNFSF12, PLS1, TXNRD1, PCSK1N, STAT3, SCAMP5, HDAC7, ORMDL2, CALCOCO1, OPLAH, NPTN, TCF15, SPEG, FAM131A, MOGAT1, LRP10, SLC50A1,
PALLD, BORCS6, PLCH2, GSDMB, LIN37, SETD1A, PLPPR2, MALT1, ALAS1, KLF7, RCE1, SKIC2, UBE3C, PPP4C, ZMIZ1, SNAP29, PRR14, PPFIA3, ZNF212, GDI1, MKLN1, TUFM, CLSTN3, ZFP36, ATP6V0D1,
DCAF6, LOC127933115, ARAP1, DPYS, DSE, RNF5, DIPK1A, DCUN1D4, TBC1D15, PTPN1, UBE2W, SDK2, ATP10D, TEAD3, ZCCHC14, SYP, CRK, ENAH, LRPAP1, ENPP4, GPBP1L1, IGF1R, EPHX1, ABHD4, AMN,
UNC119, WDTC1, EHBP1L1, IER3, BMP4, GABARAPL2, H2BC5, CAB39, CRABP2, STUB1, KLHDC3, SF3B4, USP15, KIAA0319, BIN3, FOXC1, SCARA3, TLE6, USP8, ZNF394, ZNG1A, HS3ST2, WBP1L, DOCK4, CPM,
AMPD2, CSRNP2, RB1CC1, CYP11B2, PICK1, TARS2, PPP2R5B, AAMP, CMTR1, DNAJB1, CEMIP2, INPP1, ATG101, TRAPPC14, ATG4B, SLC2A6, CYP2A13, SCGB1D1, GIPC1, GAREM1, RAB21, PDE6D, ADGRD2, SYT1, YTHDF1,
ARID4B, NFKBIL1, TNFSF14, DOC2A, VAT1, STIMATE, TM9SF2, TWF2, MAPK8IP2, CRLF2, PCMT1, PI4K2A, SLC17A7, IKZF1, CBX7, NELL1, MYO9A, MPV17L-BMERB1, CNNM4, NAT8, TRNAU1AP, CCL3L3, FBXW7, LIMS2, IER5,
LPCAT3, RNF25, MT1E, TMEM265, TTC1, INTS5, RGN, FABP3, BBC3, TTLL3, COPS7A, PAOX, KCTD17, YPEL5, NUCB2, FAM110D, ADAP2, OSGIN1, DOK4, PRRG4, NAB2, MXI1, PIM2, IGFALS, ARHGAP12,
COL21A1, DSTN, SH3BP5, SLC9A5, SPTBN4, SGMS1, STK17A, NCOA3, SNPH, GET1, UNC45A, SYN1, DTX2, TUBA4A, YY1AP1, CIB1, DNAJB5, MAD2L1BP, TRADD, H2AC6, HSD17B14, NECAP2, GAS6, DNALI1, PPP1R16B,
FASTKD5, SLC12A9, CLEC16A, RAP1B, NDNF, KATNIP, H1-2, RASSF7, FBXL15, CLDN6, TBXA2R, SIX2, THSD7A, KLHL7, TUSC2, LOXL1, EFNA3, LCN2, SIGIRR, SHARPIN, SIN3B, NDUFB7, CYP21A2, MOSPD3, ARL4D,
SLC25A4, CDC37, TPM4, PROCR, HECTD3, PHF1, SCGB1A1, ROM1, FAT1, CELF3, CHMP1A, TMEM40, RNFT1-DT, ERI3, HDAC3, UBR5, COG2, PI4KA, EBI3, SETD3, GLRX, BBS4, TMEM59L, ROGDI, KLF10,
CTSD, PTAFR, DHRS9, LSP1, SEPHS2, DYRK3, ARHGEF3, MYO5A, RUNDC3A, BCAM, TAOK2, HCFC1R1, WASF3, CLBA1, ABCG1, GSTA1, PFKM, CD9, MSRB1, CCL14, PTP4A3, LINC02762, GNAI3, TPST1, CCDC28A,
SYNDIG1, ARVCF, WIPI2, PLCB3, YIPF3, TMEM14A, ACAD10, IL36R, CAP1, C1QL1, GK, AKAP12, AKAP8, DAG1, ATP6V1D, EGR1, CFB, ATP6V1E1, MRNIP, AKR1C3, TRAFD1, ARL3, UEVLD, SLC8B1, SALL2,
REEP2, BLVRB, ANKZF1, PTMS, DCTN2, CCL4, DHX40, CAVIN3, TOR1B, TYW2, ATP6V0C, RNF19B, FCHO1, DNAI1, CLTC, CABP1, UIMC1, ZBTB22, SGCE, DCHS1, UCN, LILRA3, ZMAT3, HIKESHI, CASP9,
GPR20, HIF1AN, GDAP1L1, DNAJB2, IER2, ASIC4, SEPTIN10, KLK1, RNF40, SSH3, FUBP3, FOLR2, GAB2, NYNRIN, SCG2, LDB2, MMUT, KHDC4, PDLIM7, FURIN, UBE2H, NDUFV1, NFATC4, SMTN, NXPH4,
MNAT1, SLC35A3, ZNF267, ASB6, TPMT, TARBP1, FGD6, IRS1, KCTD13, PID1, TBK1, ZMAT5, NR1I3, H2BC4, ITM2C, NME7, MAGEA6, PKD1, HDAC5, FBXL18, MT1X, PMM1, FZD7, STXBP2, MAP3K3,
IPPK, LDAF1, FUCA1, ZBTB48, ALKBH4, MAPK8IP3, EMX2, SNN, LPXN, KIAA0040, LSM1, ACTN4, NSG2, SOWAHC, NPR1, ASCC1, PCSK5, PBXIP1, CLDN5, ANO10, IL18BP, LRCH4, NPRL2, TTBK2, MAPRE3,
NR5A1, ZNF444, LEMD3, TPI1, BAZ1B, DRC11, ETV5, CD2AP, CFAP45, CORO2A, MUC13, B4GALT4, ST8SIA4, ABCB8

Decreased expression (494):
SLC5A6, BDH1, PSMG1, TCTN1, RPIA, FOSL1, PLK1, STAP2, UBE2C, ADI1, CDK4, SUV39H1, KEAP1, PGM1, PLOD3, GNAS, PPP2R3C, CCNA2, CD320, TMEM109, POLE2, AURKB, TRIB3, MYBL2, DNM1L,
GLOD4, CHEK1, FBXO7, KIF15, HMGA2, CDKN1B, TSEN2, CNDP2, NUP85, PCBD1, HAT1, SCCPDH, LRRC41, PROS1, STAMBP, PCNA, ETFB, ACAA1, HACD3, SOAT2, MRPS16, DPH2, CDK1, SPAG4, NNT,
TMEM97, TATDN2, SACM1L, PCCB, HMGCS1, PHF2, TCERG1, ITGB1BP1, NFKBIA, EXOSC8, SLC35F2, MAPK13, TLCD3A, TPX2, KIF11, SPAG7, PLEKHJ1, ATF5, KDM3A, CHAF1A, ITGAE, TIMM9, POLR2I, C5, GINS2,
CCDC86, CHMP4B, RAP1GAP, CDC20, SLC35B1, CCNB2, DCTD, POLA2, ITGB5, AURKA, SQOR, RRAGA, FOXM1, PROSER1, ECH1, DCK, ABL1, ARID5B, HJURP, DPP3, KIF14, FXN, LOC124907782, GALE, FCN1,
PHF11, ANP32B, MCM10, CDC25A, LSM3, MRPL12, ZBED1, TSPAN6, TRIP13, SRMS, BGLAP, CARS2, VRK1, CTPS2, MAP7, RFC3, ANXA7, KIF4A, ERBB2, NSMAF, WDR7, KANK1, TSPAN4, MELK, BIRC5,
TTC19, DECR1, SENP6, GTPBP6, SPIN2B, MPO, DHFR, CHAD, LMNB1, IFRD2, ACYP2, CRYZ, THOC1, TACC3, CLN6, SETMAR, HMGCR, CHAF1B, TIMELESS, HNRNPA2B1, SREK1, NCAPH, NCK2, GNPDA1, MRPL39,
OXCT1, DEPDC1, MYLK, SLC20A1, POLA1, SKA1, ACOT2, SPC25, ASPSCR1, GTPBP8, MTARC1, HADH, USP22, PPP1R8, NUP88, ALG5, KIFC1, MLC1, GTSE1, PUF60, MANEA, CCDC15, PPIE, HMGN2, UFC1,
ANAPC1, MRPL19, KLHL21, CAPN15, NCSTN, CSE1L, PSRC1, CENPE, POLR3E, ACOD1, ENOSF1, HEATR1, MKI67, MYO5C, AIMP2, PHF10, ECPAS, NPY5R, TFDP1, GSTM3, CCNE1, TROAP, FANCG, SLC2A8, ALDH5A1,
TPGS2, SLC1A6, UGT2B17, NEK3, NDUFB2, THYN1, LSM7, YKT6, ATIC, ACOX1, HACD1, PIGP, CHPT1, DUS1L, LSM6, URB2, SECISBP2, WTAP, CDCA3, PAICS, UXT, EXOSC10, MRPS2, SLC7A5, DERA,
UTP20, SERPINA1, CENPA, KIF18B, TMEM101, CCNB1, AXIN1, MRPL35, TPM1, USP39, TERT, GTF2H5, WSB2, HMGB1, ZWINT, TTK, NR2F6, FOCAD, PIGN, MGST2, REEP5, CDCA8, TIMCC, XRCC3, GYG1,
PEX10, DLGAP5, SLC9A8, HDAC2, RCL1, RAD54L, CD99, CASC3, PPIH, CLIC3, LYRM1, G6PC3, MACROH2A2, DLK1, GPN1, POLK, HTR1F, TMEM260, F5, STARD13, FHL2, KRCC1, MTR, CHURC1-FNTB, TIPIN,
ST6GALNAC2, THOP1, RCBTB1, DTL, GINS1, ATP9B, CPNE2, GDF15, MTHFD1, PXMP2, USP1, B4GAT1, POLE, DUSP3, DCAF17, SCUBE2, ALDH18A1, CTDNEP1, PSMA1, POMK, PLK4, ITM2A, DHX30, DNAJC9, DCPS,
NIT2, BARD1, HSPA5, MCM3, LARS2, CCL11, RALGPS2, MCM4, NME1, VRK2, SLC25A13, SLC25A2, GYG2, MYD88, MTF2, NUP62, PCYT2, IARS1, CRTAP, WEE1, VDAC1, SPDEF, ABHD14A, SELL, GGH,
APOE, NDC80, PAX6, BORA, PATZ1, RNF144A, PRPSAP1, SLC37A1, C1QBP, ATRAID, FIRRM, NFKB1, FKBP3, ASPM, LRIG1, SUCLG2, TOP2A, IDE, SYPL1, CYTL1, FAM111A, PAAF1, MTHFD2, RELB, MTIF2,
INTS14, MYLK3, SIM2, MIS18A, SCMH1, HEBP1, H2AX, RRM1, MSRA, FIS1, LUZP2, ASF1B, RPH3AL, TRAPPC12, UBE2G1, SPRY2, RBM15B, CMPK1, PIGK, PSMA3, BFSP1, GABPB1, VAV3, ZNF672, POLR1G,
PFDN2, PUS1, TDP1, RXRG, DKK1, ENTPD6, HSPE1, ZMYND11, SUPT20H, USP9Y, HLCS, GYS1, TDO2, DYNC1LI1, ASAP2, ONECUT2, DDX3Y, NUP210, PSMB10, SNRPA, PDE10A, TMEM185B, OIP5, ADRA2A, IGF2BP2,
MCM9, CITED1, LSM5, TLK1, MYL4, FDFT1, COL2A1, TCEAL4, MRM3, HTR2C, STX17, CBFA2T3, UBE2E3, DAZAP1, TRAF1, COCH, NOL4, RGS2, YARS2, HSPD1, ELANE, MYO19, GAR1, DNAJC11, NDUFS6,
DSCC1, AZU1, RRM2, MMP8, NSD2, MTUS2, MTO1, FEN1, HOXB9, CDC25B, ZC3H14, COL9A3, ADRB1, PDCD2, TENM3, TOR1A, ZNF721, MRPL58, SLC25A38, DDX42, DBF4, EFHD1, ZNF83, ACTN2, ASAH1,
FOXRED2, MPDU1, PUM3, ANXA1, UTP18, MAP3K5, TTC27, PPIF, TEAD4, IGSF1, CXCL11, ELSPBP1, PPP1R3D, SETD6, CEP55, CAPN7, FBXO5, EPCAM, PFKFB1, BUB1, CST3, ELAC2, GTF2IRD1, VWA8, RHOT1,
STEAP1, FABP5, DHX32, ATAD2, IPO8, ERBB3, SIRPG, RETSAT, HEMK2, XPA, EXO1, S100B, PARPBP, PSMC1, RTRAF, GPER1, PIGZ, CRLF1, RBBP4
